Organism: Homo sapiens
Source: CM4AI KOLF21J CRISPRi Gene Perturbation Atlas, Harmonizome

Up-regulated genes (224):
SLC25A38, RPL30, ASCL2, SSTR3, VXN, NUAK2, TCF21, GBP3, PLVAP, CCDC170, TPPP3, PRRG1, ADAMTS19, CFAP299, BBC3, RNASE6, DNAJB13, CFAP107, ELOVL6, FGF7, ABLIM3, RPH3A, DCLRE1C, LOC102724877, ALOX15B,
VEGFD, CELF6, LRRC37A3, CXCR4, IL10RA, HTRA4, GSTT4, TSNAXIP1, MBD3L3, C7orf57, FAM9C, RAD9B, TEK, FOXA2, PCDHGA2, CFAP99, C10orf105, TNFRSF13B, POTEJ, CD79A, GAST, HTR4, CMTM2, LYPD1, C20orf204,
AGTR1, ANKRD35, ALAS2, RGS13, MAEA, PRICKLE2, B4GALNT1, NUDT18, SP7, TAS2R1, LAPTM5, MRGBP, CEMP1, IL12A, DLK1, BLOC1S1, TBCE, GPRASP3, ALDH8A1, ZMYND15, FOXQ1, OR52N4, CELA1, TMC3, OR6B1,
PCDHB13, NUGGC, H2BK1, BEST3, PPEF2, ZNF556, TXLNB, MEIOSIN, OIT3, GBP6, SLC6A18, CD99L2, HEATR9, TMEM88, NAT2, C21orf140, SPRED3, GPR149, C2CD4D, SERF1B, NTSR2, MMP15, ANKRD33, DSG1, FBXO39,
CFAP206, NPHS1, YLPM1, ASB11, HPCAL4, DNAH2, KCNE1, CYP3A43, FMOD, TM4SF1, TBX20, ASCL1, C10orf53, TAS2R3, CYP4A22, CLBA1, GABRB1, SPRN, IRX4, POFUT2, TEX29, CNGB1, SPMIP7, CALHM5, ADAP1,
LMX1B, SLC38A11, TLR6, RBP5, DLX3, POF1B, ZYX, KCNU1, PRDX2, IFT43, IL21R, RHOXF2, P3H3, CFP, EFHC1, ANGPTL5, NXNL2, DDX46, TFEB, SERPINB4, TAX1BP1, SPART, STOML1, UCP1, ACER1,
POTEH, LRRC9, KLRK1, SLFN11, MYH6, TAF1B, C10orf90, EXOC3L4, CELF3, NHLRC3, SRGN, HLA-DRB1, TRIM7, KIF4B, FPR2, H4C14, ARGFX, GC, GBE1, ITGAX, PAX3, PCDHA7, GCH1, ZNF273, APP,
CELA2B, NPIPA7, CRYBA1, TLE4, EDN3, GPR22, AVPR1B, VCL, OR9Q1, NFKBIB, LBX2, GPR62, MS4A5, NUTM2B, ABCC11, SMIM22, CDKN2B, PTGDR, CREB3L3, STARD13, LMX1A, KHDC1L, SPI1, TMEM86A, TCAP,
BIRC3, ZACN, SH3TC1, NLRP4, ASIC3, UCN, SLA2, SLC35G4, MAP1LC3C, GLT8D2, PQBP1, CIST1, MYADML2, LGALS2, DAO, LRRN4, LRRC15, TEX48, SECTM1, CYP4V2, MIA, SIM2, SYCP2, SMC5

Silenced gene: COMMD9
